Organism: Homo sapiens
Source: Enrichr library LINCS L1000 Chem Pert
Set type: genes differentially expressed after treatment with a drug or compound
Resource: https://clue.io/

Up-regulated or higher (67):
- ABCB6 (ATP binding cassette subfamily B member 6 (LAN blood group))
- ACSBG1 (acyl-CoA synthetase bubblegum family member 1)
- ARIH1 (ariadne RBR E3 ubiquitin protein ligase 1)
- BIRC3 (baculoviral IAP repeat containing 3)
- BLTP1 (bridge-like lipid transfer protein family member 1)
- BMP10 (bone morphogenetic protein 10)
- C1orf35 (chromosome 1 open reading frame 35)
- CALU (calumenin)
- CIZ1 (CDKN1A interacting zinc finger protein 1)
- COPS7B (COP9 signalosome subunit 7B)
- CPN2 (carboxypeptidase N subunit 2)
- CYP51A1 (cytochrome P450 family 51 subfamily A member 1)
- DMWD (DM1 locus, WD repeat containing)
- DPM3 (dolichyl-phosphate mannosyltransferase subunit 3, regulatory)
- DTNA (dystrobrevin alpha)
- ECPAS (Ecm29 proteasome adaptor and scaffold)
- EDA2R (ectodysplasin A2 receptor)
- ERG (ETS transcription factor ERG)
- FEZ2 (fasciculation and elongation protein zeta 2)
- GRM4 (glutamate metabotropic receptor 4)
- HAVCR1 (hepatitis A virus cellular receptor 1)
- HUNK (hormonally up-regulated Neu-associated kinase)
- IL27RA (interleukin 27 receptor subunit alpha)
- INPP4A (inositol polyphosphate-4-phosphatase type I A)
- ITCH (itchy E3 ubiquitin protein ligase)
- ITIH4 (inter-alpha-trypsin inhibitor heavy chain 4)
- JAG2 (jagged canonical Notch ligand 2)
- KCND3 (potassium voltage-gated channel subfamily D member 3)
- LAG3 (lymphocyte activating 3)
- LTBR (lymphotoxin beta receptor)
- MIIP (migration and invasion inhibitory protein)
- NCAPD2 (non-SMC condensin I complex subunit D2)
- NCKAP1 (NCK associated protein 1)
- OR7C1 (olfactory receptor family 7 subfamily C member 1)
- PAX8 (paired box 8)
- PKLR (pyruvate kinase L/R)
- PLSCR2 (phospholipid scramblase 2)
- POLR1HASP (POLR1H antisense, pseudogene)
- PPFIBP2 (PPFIB scaffold protein 2)
- PPIA (peptidylprolyl isomerase A)
- PTPRC (protein tyrosine phosphatase receptor type C)
- PXN (paxillin)
- RAB2A (RAB2A, member RAS oncogene family)
- RELB (RELB proto-oncogene, NF-kB subunit)
- SLC14A2 (solute carrier family 14 member 2)
- SLC29A1 (solute carrier family 29 member 1 (Augustine blood group))
- SPICE1 (spindle and centriole associated protein 1)
- STAMBP (STAM binding protein)
- TCFL5 (transcription factor like 5)
- UBR5 (ubiquitin protein ligase E3 component n-recognin 5)
- UGGT1 (UDP-glucose glycoprotein glucosyltransferase 1)
- USP7 (ubiquitin specific peptidase 7)
- XBP1 (X-box binding protein 1)
- ZNF783 (zinc finger protein 783)
- ZNF787 (zinc finger protein 787)
- ZNF79 (zinc finger protein 79)
- ZNF839 (zinc finger protein 839)
- ZNF84 (zinc finger protein 84)
- ZNHIT2 (zinc finger HIT-type containing 2)
- ZNHIT3 (zinc finger HIT-type containing 3)
- ZNHIT6 (zinc finger HIT-type containing 6)
- ZNRF4 (zinc and ring finger 4)
- ZP2 (zona pellucida glycoprotein 2)
- ZPBP (zona pellucida binding protein)
- ZRSR2 (zinc finger CCCH-type, RNA binding motif and serine/arginine rich 2)
- ZSCAN12 (zinc finger and SCAN domain containing 12)
- ZYX (zyxin)

Down-regulated or lower (83):
BRCA1, CDKN2A, TMEM230, CACNB1, QTMAN, BRCA2, BSPRY, FCER1G, ABL1, CA5BP1, ASH1L, APMAP, AKR1C1, GRM1, ZNF821, EIF4EBP2, GJB5, B3GALT1, KAT6A, FBXO38, CDC14B, HEXIM1, CD74, ASPN, CFAP45,
ALDH3B1, CTNND1, APOC4, HLA-DRA, HAB1, DDX19A, SMC3, TSPAN4, FAM184A, TOR4A, HNRNPH2, BET1, APOO, CHCHD7, ANGPT2, ARHGAP25, HGF, OR10J1, IFNA2, CLN5, GNA11, FAXDC2, DCTN5, CEP135, GABRA4,
B3GAT1, ZNF862, ATXN7L1, CRB1, DLGAP1, CREBL2, AP3S2, CPNE6, HBS1L, APOE, BMP3, GYS1, ASGR2, CHD9, CD33, GNB1L, CROCC, ANKRA2, APBB2, DHRS2, NGRN, ETV5, DCAF6, GABRA6, CD8B,
BNC2, NRF1, CTSL, EIF4EBP1, FUBP1, BCL7A, NFKBIA, CHKB

Set: CPC006 COV644 6H-valproic acid-10.0
